Organism: Mus musculus
Source: Enrichr library Gene Perturbations from GEO
Set type: genes differentially expressed after knockdown, knockout, mutation or overexpression of the named gene
Resource: http://www.ncbi.nlm.nih.gov/geo/

Up-regulated or higher (324):
1110059G10Rik, 1200016E24RIK, 2010315B03Rik, Abcb4, Abcc2, Acadvl, Acsl1, Acsm1, Actb, Agmat, Agmo, Akr1a1, Akr1c14, Akr1c19, Alas1, Aldh1a1, Aldh1a7, Amacr, Ambp, Amy1, Ang, Angptl8, Apof, Apoh, Apol9b,
Apom, Apon, Arpc2, Arrdc3, Atp1b3, Atp5f1a, Atp5f1b, Atp6v0c, AW112010, B2m, BC021614, BC089597, Blvrb, Bmyc, Bsg, Bst2, C1qa, C1qc, C1ra, C1s1, C2, C3, C4b, C4bp, C6,
C8b, C9, Ccnd1, Ccng1, Cd5l, Cd74, Cd81, Cdc123, Cdhr5, Cdkn1a, Cebpa, Cela1, Ces1c, Ces2e, Ces3b, Cfap53, Cfhr1, Cfi, Cish, Cldn3, Clec4f, Coa3, Copz1, Cox6a1, Cpn2,
Cps1, Creg1, Creld2, Csf1r, Cth, Ctsb, Ctss, Ctsz, Cxcl12, Cyb5r3, Cyc1, Cyp1a2, Cyp2a12, Cyp2a5, Cyp2b9, Cyp2c37, Cyp2c50, Cyp2c54, Cyp2c68, Cyp2c70, Cyp2d10, Cyp2d26, Cyp2d9, Cyp2f2, Cyp3a11,
Cyp4a10, Cyp4f14, Cyp4v3, Cyp7a1, Cyp7b1, Dcn, Dmac1, Eif4a1, Eif5a, Elovl6, Endog, Ephx1, Etfbkmt, F12, F13b, F2, F5, Fam47e, Fau, Fbp1, Fcna, Fetub, Fgl1, Fn1, Foxa2,
Ftcd, Fth1, Ftl1, Fxyd1, Ghitm, Gjb2, Glyat, Glyctk, Gm12191, Gm12508, Gm13430, GM19420, Gm2a, Gm6788, Golga7, Grina, Gsta1, Gsta2, Gsta4, Gstm1, Gstm2, Gstm3, Gstm4, Gstp1, Gstt1,
Gulo, Gvin1, H1f2, H2-D1, H2-Eb1, H2-T23, Hamp2, Hba-a2, Hc, Hhex, Higd1c, Hnrnpu, Hopx, Hsd17b6, Hsd3b5, Hsp90aa1, Hsp90b1, Hspa5, Hspa8, Dap, Idi1, Ifi27, Ifitm2, Ifitm3, Igfals,
Igfbp2, Iigp1, Inhca, Inmt, Itih1, Itih2, Itih4, Itm2b, Kdelr2, Keg1, Kng1, Krt18, Kyat3, Lamp1, Laptm4a, Lcat, Lgals3bp, Lgals9, Lifr, Lsr, Ly6a, Ly6e, Man2b1, Manf, Masp2,
Mbd1, Mbl2, Mcfd2, Mdh2, Mid1ip1, Morf4l2, Mpeg1, Mst1, Nat8f2, Nbr1, Ndufa13, Neat1, Nedd8, Nherf1, Nlrp12, Hrg, Nrn1, Nudt7, Obp2a, Osgin1, Pah, Pcbp1, Pgam1, Pglyrp2, Pgrmc1,
Phlda1, Plac8, Plcxd2, Pnpo, Polr2l, Pon1, Ppa1, Prdx1, Prdx5, Proz, Psme1, Psme2, Ptma, Pzp2, Rcan1, Resf1, Rgn, Rnase4, Rpl10a, Rpl11, Rpl18a, Rpl22l1, Rpl32, Rpl36al, Rpl36a, Rpl38,
Rpl39, Rpp40, Rps27l, Rps29, Rps9, Rrbp1, S100a11, Saa1, Saa2, Samsn1, Scarb2, Sdc2, Sdc4, Sec23b, Selenbp1, Selenok, Selenos, Sephs2, Serp1, Serpina10, Serpina1b, Serpina3n, Serpina4-ps1, Serpinc1, Serpind1,
Serping1, Spp1, Shisa5, Slc10a2, Slc22a30, Slc25a30, Slc25a39, Slc2a2, Slc35b1, Slc35e2, Slc38a3, Sqle, Srm, Ssr3, St3gal4, Stbd1, Steap4, Tcl1b3, Tedc2, Tm6sf2, Tmco1, Tmem176a, Tmem176b, Tmem19, Tmsb4x,
Tmt1a, Tmt1a3, Tomm6, Tspan4, Tstd1, Ttpa, Tuba1b, Tuba4a, Ugdh, Ugt2a3, Ugt2b1, Ugt2b34, Ugt2b35, Ugt2b5, Uroc1, Usp18, Vcp, Vsig4, Vtn, Wdr45b, Xbp1, Zfp445, Zmpste24

Down-regulated or lower (275):
1200015M12Rik, 1810055G02Rik, Aadac, Aadat, Aass, Abcc3, Abcd3, Abcg5, Abcg8, Abhd14b, Acaa1b, Acad11, Acadm, Acat1, Acot1, Acox1, Acsm3, Agpat2, Agxt, Ahcy, Alb, Aldh3a2, Aldob, Angptl3, Aox3,
Apoa1, Apoa2, Apoa4, Apob, Apoe, Por, Arg1, Arsa, Asl, Aspg, Ass1, Tat, Atf5, Atp5f1e, Atp5mk, Azgp1, Bbox1, BC094435, Bhlhe40, Bhmt, Bnip3, C1qbp, C8g, Cd1d1, Cdo1,
Cebpb, Ces1d, Ces1e, Ces1f, Ces2a, Chchd10, Chchd2, Chpt1, Cisd1, Cmbl, Col18a1, Cox4i1, Csad, Cyp27a1, Cyp2e1, Cyp4a12a, Cyp4a14, Cyp8b1, Ddah1, Ddit4, Ddt, Decr2, Dhtkd1, Dio1, Dpys,
Dstn, Dusp1, E430024C06RIK, Ebp, Ech1, Eci1, Eif4a2, Elovl2, Elovl5, Erdr1x, Ero1a, Errfi1, Etfa, Etnk2, Etnppl, Eva1a, Fabp2, Fabp5, Fcgrt, Fga, Fgb, Fgg, Fitm1, Fmc1, Fmo5,
G0s2, G6pc1, Gadd45g, Gcgr, Gde1, Rgs16, Ghr, Glo1, Glul, Gm10221, Gm10293, Gm3579, GM3601, Gm4076, Gm6402, Gm8225, Gnmt, Got1, Gpcpd1, Gpt2, Gstk1, Gsto1, H2-K1, H2-Q10, H2ac18, Haao,
Hadh, Hamp, Herpud1, Hmgcl, Hmgcs2, Hp, Hpd, Hs6st1, Hsd11b1, Hsd17b10, Hsd17b2, Hsd17b4, Hsd17b8, Hsd3b7, Hspb1, Idh1, Igfbp1, Insig2, Itih3, Bri3, Kcnk5, Klf15, Klkb1, Lactb2, Leap2,
Lhpp, Lipa, Lpin1, Lpin2, Lrg1, Macrod1, Mafb, Maob, Map1lc3a, Mbl1, Mettl26, Mfsd2a, Mt1, Mug1, Mug3-ps, Mup10, Mup3, Mup5, N4bp2l1, Naca, Ndrg2, Ndufb3, Ndufb4, Ndufb9, Ndufv2,
Nfkbia, Nme2, Nop10, Nr0b2, Oaf, Oat, Pbld2, Pck1, Pcx, Pcyt2, Pdcd4, Pebp1, Perp, Pex11a, Pex39, Pigr, Pim3, Plg, Plin2, Plin5, Pltp, Rbp4, Pomp, Ppa2, Ppp1r3b,
Ppp1r3c, Prodh, Ptms, Ptp4a1, Pxmp2, Rarres1, Rarres2, Rcl1, Rdh7, Rdh9, Reep6, Retreg1, Rhobtb1, Rnf125, Zfp36, Rpl13a, Rpl17-ps10, Rpl17-ps9, Rpl31-ps12, Rpl36, Rps18-ps6, Rps23, Rps3a1, Rps8, Saa4,
Sds, Cd36, Scd1, Sco2, Sdhb, Sdhc, Sec14l2, Sec14l4, Selenow, Serpina6, Serpinf1, Sfxn1, Slc10a1, Slc22a1, Slc25a1, Slc25a20, Slc25a47, Slc27a2, Slc27a5, Slc38a2, Slc38a4, Slc47a1, Slc8b1, Slco1a1, Slco1a4,
Snhg8, Spata2l, Srebf1, Srsf4, Sts, Suclg1, Suox, Tapbp, Tdo2, Thrsp, Tlcd2, Tm4sf4, Tmbim6, Tmprss6, Trf, Trp53inp2, Tsc22d3, Ttc39c, Ubc, Uqcrfs1, Uqcrh, Vkorc1, Vnn1, Wbp1l

Gene list: Trim24 knockout mouse GSE19675 sample 2031
Study: GSE19675
